LJP006 HS578T 24H-KIN001-043-1.11
Homo sapiens, Enrichr library LINCS L1000 Chem Pert

Set type: genes differentially expressed after treatment with a drug or compound
Resource: https://clue.io/

Up-regulated or higher (50):
DARS1, LOC728855, QPRT, NFIL3, LOC100505650, MAF, CADM1, CXCL14, NMU, GALNT6, CDCP1, FAS, LAMA3, LY6E, KLK6, EVI2A, CPE, KCNJ16, TDO2, TGFB3, TNFRSF21, ARL4C, SFRP1, NDRG1, RETREG1,
CLIC5, FABP7, MMP7, RNF128, DDIT4, HK2, BHLHE41, CPVL, OBSL1, LAPTM4B, ARHGEF3, FAM162A, DEFB1, SOX4, SLC39A8, GPRC5B, TLE1, HS2ST1, HNRNPD, NPTX2, PRDX4, LIPA, AGL, FZD7, CHI3L1

Down-regulated or lower (77):
ADRB2, AK1, AKT3, ANPEP, ANXA3, ATP1B1, AUTS2, AXL, BASP1, C6orf62, CACNA2D2, CAP2, CAV1, CCN1, CCN2, CD59, CD9, CDC42, CDKN1A, CEACAM6, CHN1, CREB1, CYP4B1, DLC1, EDN1,
EFEMP1, EIF5A, EMP1, F3, FDFT1, FILIP1L, GRK5, HES1, IGF1R, IL1RN, IL7R, INHBA, KLF6, KRT13, LHFPL6, LRIG1, MARCKS, MCL1, MGLL, MSMB, NGRN, PDLIM1, PGD, PLAT, PLCB4,
PRKAR2B, PRSS23, RTN1, SCGB1A1, SERPINB2, SERPINB9, SERPINE1, SLC44A4, SLC7A11, SOX11, STAT1, STC2, TAX1BP3, TGFB1I1, THBS1, TMEM50A, TNFSF4, TNS1, TPM1, TPM2, TRBC1, TUBB2A, TUBB3, TUBB6, UAP1,
UGDH, ZBTB18
